Organism: Homo sapiens
Source: Harmonizome dataset Tahoe Therapeutics Tahoe 100M Perturbation Atlas
Set type: drug perturbation
Association: gene-drug perturbation associations by differential expression of gene following drug perturbation
Measurement: gene expression by RNA-seq

Increased expression (100):
HSP90AA1 POLR2A LOC102724023 NAMPT PTMA RPL4 TRA2A TPX2 PABPC1 BRD4 SREK1 CCNL1 ANLN NUP58 RPL37A ABTB2 CHD1 EIF1 WAC RSRC2 IPO7 EIF3A FANCI RPS12 RBM39
HSP90AB1 SET EPB41L2 AP2B1 PCBP2 HMGB2 PRP4K NCAPD2 PFN1 EGR1 XPO1 RPS3 RPS23 BAZ2A CKAP5 DIAPH3 EIF4G2 KDM2A NPM1 HSPA8 SLC2A3 PER1 PPP1R15A DENND4A YWHAG
CENPF MATR3 NBAS TXNRD1 RPS2 PAPOLA CEP57 SRRM2 PRRC2B BCLAF1 HSPA4 RBPJ UBA6 CXCL3 SEC63 LRRFIP2 YEATS2 EEF1A1 TFG KIAA1958 TP53 HNRNPU KIF5B BHLHE40 TNPO1
NR1D1 TMF1 BIRC2 SNX2 ANKZF1 TPI1 SLMAP SFXN1 CTNNB1 WDR43 CBFA2T2 NSA2 SUCO CXCL8 UBQLN1 UBE2C RPL12 MMP1 RHEB FXR1 BUB3 BRD2 SF1 CAMTA1 HELZ

Decreased expression (100):
GAPDH IGFBP3 LDHA FNDC3B OSMR PHLDB2 MACF1 CD44 DST PITPNC1 ZBTB20 PALM2AKAP2 HMGA2 FMN1 SMYD3 HSP90B1 CRIM1 INTS6 SMURF2 NALCN FMNL2 GPC6 ANKRD28 PLOD2 VCL
DNER AHNAK BCAR3 ANXA2 SLC38A2 ACTG1 LOC112694756 ATM TAS2R14 ZSWIM6 TANC2 ITGA2 ANO6 SEMA3A SRGAP1 ELL2 FLNB MAPKAP1 CD55 LPP DPYD TM4SF1 DSCAM SEMA3C EFNA5
BASP1 ZC3HAV1 CALM1 EGFR IGF2BP3 NCEH1 UACA EXOC6B USP34 BIRC6 ERO1A AKAP12 BICD1 TBC1D8 TPT1 ARHGEF28 AKAP13 THSD4 RNF213 MAP3K20 DLGAP4 ARHGEF12 ABL2 NAV2 SVIL
IMMP2L NBEA TCF12 BIRC3 EPAS1 NEDD4 SEMA4B SAMD4A ZBTB38 PNRC1 MBNL1 ITGB1 SH3KBP1 NUFIP2 DOCK4 APBB2 AGAP1 PRH1 NIBAN2 ATXN1 PPFIBP1 ATG7 DYNC1H1 TPM4 RIGI

Gene set: Epirubicin (hydrochloride)_SW 1271
Epirubicin (hydrochloride) perturbation in SW 1271 cell line (Tahoe Therapeutics)
